CPC004 HCC515 24H-rs 39604 hydrochloride-10.0
Homo sapiens, Enrichr library LINCS L1000 Chem Pert

Set type: genes differentially expressed after treatment with a drug or compound
Resource: https://clue.io/

Up-regulated or higher (88):
CCL8 ITGA2 BCL7C CD164 ITGA4 RBM48 ZCCHC24 ADSL KRT5 POLR2I CPSF4 CEP76 HUNK CDK2AP1 PRNP PLCE1 ADCYAP1 PRPF18 MAPK1IP1L NPAS2 ZNF768 EI24 AGFG2 GNAI1 LSM14A
DNMT1 LOXL2 PNP MAN2B1 TCTN1 INTS9 HNRNPH2 ZWINT NFYA IQGAP1 PTMA HMBS PPIL2 ITPKC LETM1 HAVCR1 ASS1 OR10J1 H2BC4 YME1L1 ZWILCH CCND2 PCBD1 ISG20L2 LILRA6
ITGA8 ABHD6 ATP2B3 LY75 IPO5 C2CD5 DECR2 MAPKBP1 DVL1 DTNA NSDHL TXNRD1 PCLAF ORC1 GNAI3 CPD TAPBPL SRCAP CEP97 ACOX1 IMPG1 APOOL PRAMEF11 MYCBP2 TBC1D1
PSORS1C2 XPNPEP1 TGFBR2 HUS1 DYNC1LI2 QTGAL GULP1 MRM2 KDM3A KARS1 DBI FERMT2 ALDH1L1

Down-regulated or lower (57):
ADAMTS7, ADCK2, ALDH3A2, AP1M2, AP3S2, ARL2BP, ASGR2, ASMT, ATP2B1, ATP6V1E1, AVEN, BABAM2, BAD, BAHCC1, BCAT2, BCL7A, CASP10, CBLB, CCR3, CDC14A, CLDN7, CNOT4, CRB1, DDX49, DDX60,
DEPDC5, DHRS2, DPYD, ESRP2, FAM215A, FGFR2, FGFR3, FST, GRAMD1C, HCG4, HCN2, HDGFL3, HHEX, IDH2, NET1, NOLC1, NXT1, PODNL1, PPP1R17, PRKD2, RASGRF1, RFNG, RHOV, SH3BP5, SNAP25,
SPR, WDR83OS, YJU2, ZNF862, ZNF91, ZNHIT2, ZSCAN12
